Gene set: LJP006 A375 24H-AS-605240-10
Species: Homo sapiens
Database: Enrichr library LINCS L1000 Chem Pert
Set type: genes differentially expressed after treatment with a drug or compound
Resource: https://clue.io/

Up-regulated or higher (84):
- KAZN (kazrin, periplakin interacting protein)
- JUN (Jun proto-oncogene, AP-1 transcription factor subunit)
- PRUNE2 (prune homolog 2 with BCH domain)
- TP53I3 (tumor protein p53 inducible protein 3)
- GOLGA8H (golgin A8 family member H)
- HCFC1R1 (host cell factor C1 regulator 1)
- RETREG1 (reticulophagy regulator 1)
- TPP1 (tripeptidyl peptidase 1)
- CHI3L1 (chitinase 3 like 1)
- SPON2 (spondin 2)
- HLA-E (major histocompatibility complex, class I, E)
- CES2 (carboxylesterase 2)
- RAB9A (RAB9A, member RAS oncogene family)
- CAPN3 (calpain 3)
- MAF (MAF bZIP transcription factor)
- SCRG1 (stimulator of chondrogenesis 1)
- SPATA20 (spermatogenesis associated 20)
- PDGFC (platelet derived growth factor C)
- ASS1 (argininosuccinate synthase 1)
- TSC22D3 (TSC22 domain family member 3)
- DCN (decorin)
- H2AC6 (H2A clustered histone 6)
- MYLK (myosin light chain kinase)
- ATF3 (activating transcription factor 3)
- YPEL5 (yippee like 5)
- ORAI3 (ORAI calcium release-activated calcium modulator 3)
- MATN2 (matrilin 2)
- PLPP1 (phospholipid phosphatase 1)
- GSDMB (gasdermin B)
- FDXR (ferredoxin reductase)
- ABHD4 (abhydrolase domain containing 4, N-acyl phospholipase B)
- WIPI1 (WD repeat domain, phosphoinositide interacting 1)
- NEAT1 (nuclear paraspeckle assembly transcript 1)
- TRIM16 (tripartite motif containing 16)
- C1RL (complement C1r subcomponent like)
- MINDY1 (MINDY lysine 48 deubiquitinase 1)
- PHYH (phytanoyl-CoA 2-hydroxylase)
- RGS1 (regulator of G protein signaling 1)
- MAGED2 (MAGE family member D2)
- IDUA (alpha-L-iduronidase)
- AOPEP (aminopeptidase O (putative))
- CCN3 (cellular communication network factor 3)
- GSN (gelsolin)
- IDH1 (isocitrate dehydrogenase (NADP(+)) 1)
- NEU1 (neuraminidase 1)
- SAT1 (spermidine/spermine N1-acetyltransferase 1)
- NFIL3 (nuclear factor, interleukin 3 regulated)
- PNRC1 (proline rich nuclear receptor coactivator 1)
- NRCAM (neuronal cell adhesion molecule)
- ANXA4 (annexin A4)
- EFNA1 (ephrin A1)
- SULT1A1 (sulfotransferase family 1A member 1)
- IFI6 (interferon alpha inducible protein 6)
- COL14A1 (collagen type XIV alpha 1 chain)
- EPHX1 (epoxide hydrolase 1)
- CRYAB (crystallin alpha B)
- NUPR1 (nuclear protein 1, transcriptional regulator)
- AKR1C3 (aldo-keto reductase family 1 member C3)
- WFDC1 (WAP four-disulfide core domain 1)
- CFD (complement factor D)
- DUSP1 (dual specificity phosphatase 1)
- PPIC (peptidylprolyl isomerase C)
- PBLD (phenazine biosynthesis like protein domain containing)
- CDKN1A (cyclin dependent kinase inhibitor 1A)
- FTH1 (ferritin heavy chain 1)
- PYCARD (PYD and CARD domain containing)
- TRIM22 (tripartite motif containing 22)
- BLVRB (biliverdin reductase B)
- CBLB (Cbl proto-oncogene B)
- H2BC5 (H2B clustered histone 5)
- DNAJB2 (DnaJ heat shock protein family (Hsp40) member B2)
- PIR (pirin)
- ST6GALNAC2 (ST6 N-acetylgalactosaminide alpha-2,6-sialyltransferase 2)
- SQSTM1 (sequestosome 1)
- FOLR1 (folate receptor alpha)
- LAMP2 (lysosome associated membrane protein 2)
- MVP (major vault protein)
- RRAGD (Ras related GTP binding D)
- HMOX1 (heme oxygenase 1)
- TTC39A (tetratricopeptide repeat domain 39A)
- ACKR3 (atypical chemokine receptor 3)
- ANKRA2 (ankyrin repeat family A member 2)
- SULT1A2 (sulfotransferase family 1A member 2)
- SPP1 (secreted phosphoprotein 1)

Down-regulated or lower (120):
- DLGAP5 (DLG associated protein 5)
- MCM5 (minichromosome maintenance complex component 5)
- MCM7 (minichromosome maintenance complex component 7)
- DUSP4 (dual specificity phosphatase 4)
- CCNF (cyclin F)
- RFC2 (replication factor C subunit 2)
- AZGP1 (alpha-2-glycoprotein 1, zinc-binding)
- MKI67 (marker of proliferation Ki-67)
- ATAD2 (ATPase family AAA domain containing 2)
- GTSE1 (G2 and S-phase expressed 1)
- SFRP1 (secreted frizzled related protein 1)
- CENPA (centromere protein A)
- POLR3K (RNA polymerase III subunit K)
- DTL (denticleless E3 ubiquitin protein ligase adapter)
- SRSF3 (serine and arginine rich splicing factor 3)
- NET1 (neuroepithelial cell transforming 1)
- TSPYL5 (TSPY like 5)
- DKK1 (dickkopf Wnt signaling pathway inhibitor 1)
- COL4A1 (collagen type IV alpha 1 chain)
- KIF14 (kinesin family member 14)
- POLE2 (DNA polymerase epsilon 2, accessory subunit)
- NR2F2 (nuclear receptor subfamily 2 group F member 2)
- STX1A (syntaxin 1A)
- CDC45 (cell division cycle 45)
- TRIP13 (thyroid hormone receptor interactor 13)
- CBFB (core-binding factor subunit beta)
- SLCO4A1 (solute carrier organic anion transporter family member 4A1)
- NOP16 (NOP16 nucleolar protein)
- KRT18 (keratin 18)
- NRGN (neurogranin)
- FOSL1 (FOS like 1, AP-1 transcription factor subunit)
- CXCL1 (C-X-C motif chemokine ligand 1)
- MAD2L1 (mitotic arrest deficient 2 like 1)
- PGAM1 (phosphoglycerate mutase 1)
- AMD1 (adenosylmethionine decarboxylase 1)
- CDK1 (cyclin dependent kinase 1)
- TFDP1 (transcription factor Dp-1)
- GINS2 (GINS complex subunit 2)
- TMPO (thymopoietin)
- DSCC1 (DNA replication and sister chromatid cohesion 1)
- LMNB1 (lamin B1)
- SPRY4 (sprouty RTK signaling antagonist 4)
- PHLDA2 (pleckstrin homology like domain family A member 2)
- MYBL1 (MYB proto-oncogene like 1)
- NEK2 (NIMA related kinase 2)
- MYBL2 (MYB proto-oncogene like 2)
- TFAP2B (transcription factor AP-2 beta)
- KIF18B (kinesin family member 18B)
- EREG (epiregulin)
- ENC1 (ectodermal-neural cortex 1)
- HSPA1A (heat shock protein family A (Hsp70) member 1A)
- SFN (stratifin)
- HMGB2 (high mobility group box 2)
- IL13RA2 (interleukin 13 receptor subunit alpha 2)
- CDC25A (cell division cycle 25A)
- GPRC5A (G protein-coupled receptor class C group 5 member A)
- SLC43A3 (solute carrier family 43 member 3)
- PDLIM5 (PDZ and LIM domain 5)
- MCM4 (minichromosome maintenance complex component 4)
- SPRY2 (sprouty RTK signaling antagonist 2)
- ELK3 (ETS transcription factor ELK3)
- SLC20A1 (solute carrier family 20 member 1)
- FZD7 (frizzled class receptor 7)
- APOBEC3B (apolipoprotein B mRNA editing enzyme catalytic subunit 3B)
- ANP32E (acidic nuclear phosphoprotein 32 family member E)
- EPHA2 (EPH receptor A2)
- ALDH1A3 (aldehyde dehydrogenase 1 family member A3)
- ITGB5 (integrin subunit beta 5)
- IER3 (immediate early response 3)
- RAD51 (RAD51 recombinase)
- PHLDA1 (pleckstrin homology like domain family A member 1)
- TFPI2 (tissue factor pathway inhibitor 2)
- DUSP5 (dual specificity phosphatase 5)
- MCM3 (minichromosome maintenance complex component 3)
- COL4A2 (collagen type IV alpha 2 chain)
- CDK2 (cyclin dependent kinase 2)
- MSH2 (mutS homolog 2)
- ZWINT (ZW10 interacting kinetochore protein)
- RFC3 (replication factor C subunit 3)
- NEIL3 (nei like DNA glycosylase 3)
- HES1 (hes family bHLH transcription factor 1)
- SRSF7 (serine and arginine rich splicing factor 7)
- MELK (maternal embryonic leucine zipper kinase)
- PNP (purine nucleoside phosphorylase)
- CCNA2 (cyclin A2)
- PBK (PDZ binding kinase)
- AURKB (aurora kinase B)
- TOP2A (DNA topoisomerase II alpha)
- IGF2BP3 (insulin like growth factor 2 mRNA binding protein 3)
- ETV4 (ETS variant transcription factor 4)
- ASPM (assembly factor for spindle microtubules)
- MCM6 (minichromosome maintenance complex component 6)
- MMP1 (matrix metallopeptidase 1)
- CDCA4 (cell division cycle associated 4)
- RRM2 (ribonucleotide reductase regulatory subunit M2)
- HSPH1 (heat shock protein family H (Hsp110) member 1)
- MCM2 (minichromosome maintenance complex component 2)
- RGS4 (regulator of G protein signaling 4)
- GATA3 (GATA binding protein 3)
- BIRC5 (baculoviral IAP repeat containing 5)
- ASF1B (anti-silencing function 1B histone chaperone)
- CEP55 (centrosomal protein 55)
- TPX2 (TPX2 microtubule nucleation factor)
- FEN1 (flap structure-specific endonuclease 1)
- CDC6 (cell division cycle 6)
- EFHD2 (EF-hand domain family member D2)
- TLR4 (toll like receptor 4)
- CEMIP2 (cell migration inducing hyaluronidase 2)
- MCM10 (minichromosome maintenance 10 replication initiation factor)
- TM4SF1 (transmembrane 4 L six family member 1)
- IGFBP3 (insulin like growth factor binding protein 3)
- DUSP6 (dual specificity phosphatase 6)
- HSPA8 (heat shock protein family A (Hsp70) member 8)
- HMGA2 (high mobility group AT-hook 2)
- FABP5 (fatty acid binding protein 5)
- ETV1 (ETS variant transcription factor 1)
- HJURP (Holliday junction recognition protein)
- DCBLD2 (discoidin, CUB and LCCL domain containing 2)
- SPTAN1 (spectrin alpha, non-erythrocytic 1)
- HNRNPAB (heterogeneous nuclear ribonucleoprotein A/B)
